Set: decamethonium bromide-4174
Species: Homo sapiens
Database: Enrichr library Old CMAP
Set type: genes differentially expressed after treatment with a drug or compound
Resource: http://www.broadinstitute.org/cmap/

Up-regulated or higher (100):
ACACB, ACOX2, ACTC1, AFF1, AGAP2, AGRP, AK2, ALDH3A1, ALK, APBA1, APBA2, AQP3, ARHGAP1, ARHGEF10, ATP2A1, BAIAP3, BST2, BTN2A3P, C10orf95, C3orf18, CA5B, CDKN2A, CFDP1, CFLAR, CHAT,
CNTNAP2, COL14A1, CRHR2, CTSS, CYRIB, DAB2, DCSTAMP, DEF6, DGCR5, DKFZP434C153, DOCK9, DPF1, DSG3, DUOX1, EDN1, EMID1, ERG28, FAM153A, GABBR2, GABRG3, GNMT, GPR3, GUCY1A2, HHAT, IFI27,
IFI6, IFIT1, IFITM1, IL36RN, IQCK, ISG15, ITGB7, ITGB8, KRT23, LCOR, LMO3, LOC728142, MAPK7, MBD2, MC5R, MCAM, MED18, MGC5566, MMP25, MOXD1, MYL10, NKTR, NT5M, OAS1, OAS2,
OAS3, OPCML, OR2H2, PARVB, PKNOX2, PLEKHF1, PLXNC1, PSMB2, RABGAP1, RAP2B, RPL35A, RUNX1, S100A8, SERPINB3, SP100, SRCAP, TBXA2R, TMPRSS6, TRIM3, UGT2B15, UPF3A, XRCC2, ZFHX2, ZNF451, ZXDB

Down-regulated or lower (100):
- ADAMTS13 (ADAM metallopeptidase with thrombospondin type 1 motif 13)
- AGMAT (agmatinase (putative))
- AHNAK2 (AHNAK nucleoprotein 2)
- AMPD1 (adenosine monophosphate deaminase 1)
- AP1S1 (adaptor related protein complex 1 subunit sigma 1)
- ARHGAP45 (Rho GTPase activating protein 45)
- BCO1 (beta-carotene oxygenase 1)
- BMP15 (bone morphogenetic protein 15)
- C1orf54 (chromosome 1 open reading frame 54)
- C1QTNF3 (C1q and TNF related 3)
- CACNA2D2 (calcium voltage-gated channel auxiliary subunit alpha2delta 2)
- CBL (Cbl proto-oncogene)
- CCDC121 (coiled-coil domain containing 121)
- CD8A (CD8 subunit alpha)
- CFAP70 (cilia and flagella associated protein 70)
- CFHR4 (complement factor H related 4)
- CLEC4E (C-type lectin domain family 4 member E)
- COPG2IT1 (COPG2 imprinted transcript 1)
- COQ8B (coenzyme Q8B)
- CPEB3 (cytoplasmic polyadenylation element binding protein 3)
- CYP26B1 (cytochrome P450 family 26 subfamily B member 1)
- CYP2B7P (cytochrome P450 family 2 subfamily B member 7, pseudogene)
- DCBLD2 (discoidin, CUB and LCCL domain containing 2)
- DHX35 (DEAH-box helicase 35)
- DMTN (dematin actin binding protein)
- DOK5 (docking protein 5)
- EGFL7 (EGF like domain multiple 7)
- ENTPD3 (ectonucleoside triphosphate diphosphohydrolase 3)
- EPX (eosinophil peroxidase)
- FLJ22184
- FOXI1 (forkhead box I1)
- FSCN3 (fascin actin-bundling protein 3)
- GK3 (glycerol kinase 3)
- GSTT4 (glutathione S-transferase theta 4)
- H2AC13 (H2A clustered histone 13)
- HDAC11 (histone deacetylase 11)
- HNRNPA3P1 (heterogeneous nuclear ribonucleoprotein A3 pseudogene 1)
- IFNA17 (interferon alpha 17)
- IL2RG (interleukin 2 receptor subunit gamma)
- ITGA3 (integrin subunit alpha 3)
- KCNIP1 (potassium voltage-gated channel interacting protein 1)
- KDM8 (lysine demethylase 8 (putative))
- KIAA0319L (KIAA0319 like)
- KLF3 (KLF transcription factor 3)
- KLRA1P (killer cell lectin like receptor A1, pseudogene)
- LATS1 (large tumor suppressor kinase 1)
- LIN7B (lin-7 cell polarity scaffold B)
- LOXL3 (lysyl oxidase like 3)
- LRP3 (LDL receptor related protein 3)
- LY6G6C (lymphocyte antigen 6 family member G6C)
- MADCAM1 (mucosal vascular addressin cell adhesion molecule 1)
- MAGEA3 (MAGE family member A3)
- MAP3K8 (mitogen-activated protein kinase kinase kinase 8)
- MFAP2 (microfibril associated protein 2)
- MINAR1 (membrane integral NOTCH2 associated receptor 1)
- MOB3B (MOB kinase activator 3B)
- MRPS18C (mitochondrial ribosomal protein S18C)
- NEUROD1 (neuronal differentiation 1)
- NKX3-2 (NK3 homeobox 2)
- NOS1AP (nitric oxide synthase 1 adaptor protein)
- NRSN2 (neurensin 2)
- NUDT18 (nudix hydrolase 18)
- ONECUT1 (one cut homeobox 1)
- PARG (poly(ADP-ribose) glycohydrolase)
- PAX9 (paired box 9)
- PCOTH (prostate and testis expressed opposite C1QTNF9B and MIPEP)
- PDK4 (pyruvate dehydrogenase kinase 4)
- PLAC1 (placenta associated 1)
- PLXNB3 (plexin B3)
- PMCHL1 (pro-melanin concentrating hormone like 1 (pseudogene))
- POM121 (POM121 transmembrane nucleoporin)
- POPDC3 (popeye domain cAMP effector 3)
- POU4F2 (POU class 4 homeobox 2)
- PPP2R3B (protein phosphatase 2 regulatory subunit B''beta)
- PTK6 (protein tyrosine kinase 6)
- PTPRM (protein tyrosine phosphatase receptor type M)
- RAD54L2 (RAD54 like 2)
- RNF126P1 (ring finger protein 126 pseudogene 1)
- RPGRIP1L (RPGRIP1 like)
- RPH3A (rabphilin 3A)
- SIX1 (SIX homeobox 1)
- SLC38A12 (solute carrier family 38 member 12)
- SLC43A1 (solute carrier family 43 member 1)
- SP1 (Sp1 transcription factor)
- TAS2R4 (taste 2 receptor member 4)
- TESC (tescalcin)
- TGFB1I1 (transforming growth factor beta 1 induced transcript 1)
- TICAM1 (TIR domain containing adaptor molecule 1)
- TM6SF1 (transmembrane 6 superfamily member 1)
- TMEM209 (transmembrane protein 209)
- TNRC6B (trinucleotide repeat containing adaptor 6B)
- TRAIP (TRAF interacting protein)
- TRDMT1 (tRNA aspartic acid methyltransferase 1)
- UNC119 (unc-119 lipid binding chaperone)
- VGF (VGF nerve growth factor inducible)
- VN1R1 (vomeronasal 1 receptor 1)
- VPS9D1 (VPS9 domain containing 1)
- ZIC3 (Zic family zinc finger 3)
- ZNF197 (zinc finger protein 197)
- ZNF205 (zinc finger protein 205)
